Gene set: Vinblastine (sulfate)_SW 900
Species: Homo sapiens
Database: Harmonizome dataset Tahoe Therapeutics Tahoe 100M Perturbation Atlas
Description: Vinblastine (sulfate) perturbation in SW 900 cell line (Tahoe Therapeutics)
Set type: drug perturbation
Association: gene-drug perturbation associations by differential expression of gene following drug perturbation
Measurement: gene expression by RNA-seq

Increased expression (100):
- CXCL8 (C-X-C motif chemokine ligand 8)
- INTS6 (integrator complex subunit 6)
- ZSWIM6 (zinc finger SWIM-type containing 6)
- HIVEP2 (HIVEP zinc finger 2)
- ABL2 (ABL proto-oncogene 2, non-receptor tyrosine kinase)
- HSP90B1 (heat shock protein 90 beta family member 1)
- HSPA5 (heat shock protein family A (Hsp70) member 5)
- RUNX1 (RUNX family transcription factor 1)
- KCNMA1 (potassium calcium-activated channel subfamily M alpha 1)
- SUCO (SUN domain containing ossification factor)
- DNAJC3 (DnaJ heat shock protein family (Hsp40) member C3)
- GFPT1 (glutamine--fructose-6-phosphate transaminase 1)
- CRIM1 (cysteine rich transmembrane BMP regulator 1)
- ELL2 (elongation factor for RNA polymerase II 2)
- ERO1B (endoplasmic reticulum oxidoreductase 1 beta)
- FAT1 (FAT atypical cadherin 1)
- CTBP2 (C-terminal binding protein 2)
- UBR5 (ubiquitin protein ligase E3 component n-recognin 5)
- COG5 (component of oligomeric golgi complex 5)
- SPAG9 (sperm associated antigen 9)
- NEDD4L (NEDD4 like E3 ubiquitin protein ligase)
- SPTBN1 (spectrin beta, non-erythrocytic 1)
- FOXO3 (forkhead box O3)
- OGA (O-GlcNAcase)
- LRRC23 (leucine rich repeat containing 23)
- ATF6 (activating transcription factor 6)
- IFRD1 (interferon related developmental regulator 1)
- ZFC3H1 (zinc finger C3H1-type containing)
- GLS2 (glutaminase 2)
- NPTN (neuroplastin)
- FMNL2 (formin like 2)
- HILPDA (hypoxia inducible lipid droplet associated)
- TUFT1 (tuftelin 1)
- CCDC138 (coiled-coil domain containing 138)
- COG6 (component of oligomeric golgi complex 6)
- WAC (WW domain containing adaptor with coiled-coil)
- KDM3A (lysine demethylase 3A)
- SEMA4A (semaphorin 4A)
- HELZ (helicase with zinc finger)
- COPA (coat protein complex I subunit alpha)
- PSME4 (proteasome activator subunit 4)
- PPP3R1 (protein phosphatase 3 regulatory subunit B, alpha)
- ZNF451 (zinc finger protein 451)
- TRA2A (transformer 2 alpha homolog)
- MYO6 (myosin VI)
- UBA6 (ubiquitin like modifier activating enzyme 6)
- TTC3 (tetratricopeptide repeat domain 3)
- RNF145 (ring finger protein 145)
- MMAB (metabolism of cobalamin associated B)
- RYBP (RING1 and YY1 binding protein)
- GOLGA4 (golgin A4)
- NFAT5 (nuclear factor of activated T cells 5)
- RCOR1 (REST corepressor 1)
- UBAP2 (ubiquitin associated protein 2)
- FAM13A (family with sequence similarity 13 member A)
- SMYD3 (SET and MYND domain containing 3)
- ASCC3 (activating signal cointegrator 1 complex subunit 3)
- ABTB2 (ankyrin repeat and BTB domain containing 2)
- PICALM (phosphatidylinositol binding clathrin assembly protein)
- POLR2A (RNA polymerase II subunit A)
- HNRNPH1 (heterogeneous nuclear ribonucleoprotein H1)
- HERPUD1 (homocysteine inducible ER protein with ubiquitin like domain 1)
- FHIP1A (FHF complex subunit HOOK interacting protein 1A)
- FLNB (filamin B)
- FERMT2 (FERM domain containing kindlin 2)
- EIF2AK3 (eukaryotic translation initiation factor 2 alpha kinase 3)
- SEC31A (SEC31 homolog A, COPII component)
- CPNE1 (copine 1)
- ZCCHC7 (zinc finger CCHC-type containing 7)
- SPSB1 (splA/ryanodine receptor domain and SOCS box containing 1)
- USP53 (ubiquitin specific peptidase 53)
- SEL1L (SEL1L adaptor subunit of SYVN1 ubiquitin ligase)
- MYOF (myoferlin)
- ZEB1 (zinc finger E-box binding homeobox 1)
- PDIA5 (protein disulfide isomerase family A member 5)
- MON2 (MON2 regulator of endosome-to-Golgi trafficking)
- LCORL (ligand dependent nuclear receptor corepressor like)
- CD109 (CD109 molecule)
- PUM2 (pumilio RNA binding family member 2)
- MYO1E (myosin IE)
- XPO1 (exportin 1)
- SOD2 (superoxide dismutase 2)
- HUWE1 (HECT, UBA and WWE domain containing E3 ubiquitin protein ligase 1)
- GPR75-ASB3 (GPR75-ASB3 readthrough)
- DSCAM (DS cell adhesion molecule)
- CAMTA1 (calmodulin binding transcription activator 1)
- FNDC3A (fibronectin type III domain containing 3A)
- FGF18 (fibroblast growth factor 18)
- RASA2 (RAS p21 protein activator 2)
- PIK3R3 (phosphoinositide-3-kinase regulatory subunit 3)
- WNK1 (WNK lysine deficient protein kinase 1)
- ASXL1 (ASXL transcriptional regulator 1)
- SENP5 (SUMO specific peptidase 5)
- YAP1 (Yes1 associated transcriptional regulator)
- BTAF1 (B-TFIID TATA-box binding protein associated factor 1)
- KLHL29 (kelch like family member 29)
- LRCH3 (leucine rich repeats and calponin homology domain containing 3)
- MBOAT2 (membrane bound glycerophospholipid O-acyltransferase 2)
- ANO10 (anoctamin 10)
- USP37 (ubiquitin specific peptidase 37)

Decreased expression (100):
NRG1, FN1, PTGS2, GAPDH, HMGA2, TMEM156, CYP1B1, TMSB10, ITGA1, IFI27, MT2A, ASPH, STC2, S100A6, AKAP12, ITGA2, DCBLD2, GLIS3, OSMR, NRP1, VIM, SYT1, TMSB4X, HLA-B, HSP90AA1,
MAP1B, KLHL5, B2M, FTL, NAMPT, SOX4, PHLDA1, KCNQ5, PTMA, CANX, POTEF, SFTPA2, FTH1, TPI1, RAI14, HIPK2, TXNIP, TFPI, MYH9, HMGA1, LOC102724023, FOXP1, PLCB1, TXNRD1, ACTG1,
NUCKS1, ETV1, TMEM165, PRRC2C, RACK1, ATP2B4, P4HA1, DNAH5, ENO1, LMNA, VEGFA, EFNA5, BASP1, S100A9, PKM, RPS19, P4HB, RPS27, YWHAZ, ZMYND8, MAML2, CAPN2, IFI16, ZFP36L1, CDH11,
RUNX2, S100A10, TSC22D1, MCTP2, MRPS6, GBE1, RANBP17, RPLP1, RPS6, LOC112694756, RNF213, LY6E, ANKRD1, EIF2AK2, ABCA1, UBXN4, ETV6, RPL31, PDE4D, CENPF, ACTN4, TFPI2, TAGLN2, RPL36, SCD
